CPC006 NCIH1836 6H-parthenolide-10.0
Homo sapiens, Enrichr library LINCS L1000 Chem Pert

Set type: genes differentially expressed after treatment with a drug or compound
Resource: https://clue.io/

Up-regulated or higher (75):
- ABO (ABO, alpha 1-3-N-acetylgalactosaminyltransferase and alpha 1-3-galactosyltransferase)
- ACTN2 (actinin alpha 2)
- ADH5 (alcohol dehydrogenase 5 (class III), chi polypeptide)
- AGBL5 (AGBL carboxypeptidase 5)
- ANKRD36BP2 (ankyrin repeat domain 36B pseudogene 2)
- ANKS1B (ankyrin repeat and sterile alpha motif domain containing 1B)
- AP2S1 (adaptor related protein complex 2 subunit sigma 1)
- APEH (acylaminoacyl-peptide hydrolase)
- BCL11A (BCL11 transcription factor A)
- BIN1 (bridging integrator 1)
- BMAL2 (basic helix-loop-helix ARNT like 2)
- C11orf71 (chromosome 11 open reading frame 71)
- C2orf42 (chromosome 2 open reading frame 42)
- C5 (complement C5)
- CACNG4 (calcium voltage-gated channel auxiliary subunit gamma 4)
- CALU (calumenin)
- CCDC59 (coiled-coil domain containing 59)
- CCL25 (C-C motif chemokine ligand 25)
- CCNF (cyclin F)
- CD44 (CD44 molecule (IN blood group))
- CDKN1C (cyclin dependent kinase inhibitor 1C)
- CENPF (centromere protein F)
- CEP104 (centrosomal protein 104)
- COPZ2 (coat protein complex I subunit zeta 2)
- CORO1A (coronin 1A)
- CYLD (CYLD lysine 63 deubiquitinase)
- DECR1 (2,4-dienoyl-CoA reductase 1)
- DICER1 (dicer 1, ribonuclease III)
- DNAAF2 (dynein axonemal assembly factor 2)
- DSCC1 (DNA replication and sister chromatid cohesion 1)
- EED (embryonic ectoderm development)
- ELF5 (E74 like ETS transcription factor 5)
- ERBIN (erbb2 interacting protein)
- ESR1 (estrogen receptor 1)
- FGF6 (fibroblast growth factor 6)
- FHL2 (four and a half LIM domains 2)
- FLAD1 (flavin adenine dinucleotide synthetase 1)
- GALNS (galactosamine (N-acetyl)-6-sulfatase)
- GALNT11 (polypeptide N-acetylgalactosaminyltransferase 11)
- GIN1 (gypsy retrotransposon integrase 1)
- GK2 (glycerol kinase 2)
- GNAS (GNAS complex locus)
- HNF4G (hepatocyte nuclear factor 4 gamma)
- HNRNPA3 (heterogeneous nuclear ribonucleoprotein A3)
- IL13RA1 (interleukin 13 receptor subunit alpha 1)
- JPT2 (Jupiter microtubule associated homolog 2)
- KLHL21 (kelch like family member 21)
- MELK (maternal embryonic leucine zipper kinase)
- NUP85 (nucleoporin 85)
- NUP93 (nucleoporin 93)
- PAX8 (paired box 8)
- PHGDH (phosphoglycerate dehydrogenase)
- PRCP (prolylcarboxypeptidase)
- PSMC6 (proteasome 26S subunit, ATPase 6)
- PTK2B (protein tyrosine kinase 2 beta)
- PWP1 (PWP1 homolog, endonuclein)
- RBFOX1 (RNA binding fox-1 homolog 1)
- REG1CP (regenerating family member 1 gamma, pseudogene)
- RER1 (retention in endoplasmic reticulum sorting receptor 1)
- RFC2 (replication factor C subunit 2)
- SLC35A1 (solute carrier family 35 member A1)
- SQOR (sulfide quinone oxidoreductase)
- UBE2L6 (ubiquitin conjugating enzyme E2 L6)
- VAPB (VAMP associated protein B and C)
- VIPAS39 (VPS33B interacting protein, apical-basolateral polarity regulator, spe-39 homolog)
- ZBTB3 (zinc finger and BTB domain containing 3)
- ZNF586 (zinc finger protein 586)
- ZNF783 (zinc finger protein 783)
- ZNF839 (zinc finger protein 839)
- ZNF93 (zinc finger protein 93)
- ZNHIT1 (zinc finger HIT-type containing 1)
- ZNHIT2 (zinc finger HIT-type containing 2)
- ZP2 (zona pellucida glycoprotein 2)
- ZPBP (zona pellucida binding protein)
- ZSCAN12 (zinc finger and SCAN domain containing 12)

Down-regulated or lower (83):
- AAGAB (alpha and gamma adaptin binding protein)
- ACAT2 (acetyl-CoA acetyltransferase 2)
- ACKR4 (atypical chemokine receptor 4)
- ACSF2 (acyl-CoA synthetase family member 2)
- ACTL7A (actin like 7A)
- ADRB3 (adrenoceptor beta 3)
- AGO1 (argonaute RISC component 1)
- ALDH3B1 (aldehyde dehydrogenase 3 family member B1)
- ALG12 (ALG12 alpha-1,6-mannosyltransferase)
- ALOX5AP (arachidonate 5-lipoxygenase activating protein)
- APBB3 (amyloid beta precursor protein binding family B member 3)
- ARAP2 (ArfGAP with RhoGAP domain, ankyrin repeat and PH domain 2)
- ARID4B (AT-rich interaction domain 4B)
- BIRC3 (baculoviral IAP repeat containing 3)
- CALM1 (calmodulin 1)
- CAST (calpastatin)
- CCDC33 (coiled-coil domain containing 33)
- CCDC40 (coiled-coil domain 40 molecular ruler complex subunit)
- CCHCR1 (coiled-coil alpha-helical rod protein 1)
- CCKAR (cholecystokinin A receptor)
- CCL19 (C-C motif chemokine ligand 19)
- CCL5 (C-C motif chemokine ligand 5)
- CDC14B (cell division cycle 14B)
- CEP170 (centrosomal protein 170)
- CHRNG (cholinergic receptor nicotinic gamma subunit)
- CMAS (cytidine monophosphate N-acetylneuraminic acid synthetase)
- COL4A3 (collagen type IV alpha 3 chain)
- COPB2 (coat protein complex I subunit beta 2)
- CREBL2 (cAMP responsive element binding protein like 2)
- CSF2RA (colony stimulating factor 2 receptor subunit alpha)
- CTSD (cathepsin D)
- CYP1A2 (cytochrome P450 family 1 subfamily A member 2)
- DENR (density regulated re-initiation and release factor)
- DLEC1 (DLEC1 cilia and flagella associated protein)
- DNMT1 (DNA methyltransferase 1)
- DYNC1LI2 (dynein cytoplasmic 1 light intermediate chain 2)
- ENPP1 (ectonucleotide pyrophosphatase/phosphodiesterase 1)
- EPHX2 (epoxide hydrolase 2)
- FAH (fumarylacetoacetate hydrolase)
- GABRR2 (gamma-aminobutyric acid type A receptor subunit rho2)
- HBB (hemoglobin subunit beta)
- HBS1L (HBS1 like translational GTPase)
- HLA-DRA (major histocompatibility complex, class II, DR alpha)
- HNRNPH2 (heterogeneous nuclear ribonucleoprotein H2)
- HOXD10 (homeobox D10)
- IER3 (immediate early response 3)
- IGF1R (insulin like growth factor 1 receptor)
- IGHM (immunoglobulin heavy constant mu)
- IL12A (interleukin 12A)
- ITSN2 (intersectin 2)
- KCNK5 (potassium two pore domain channel subfamily K member 5)
- KDELR3 (KDEL endoplasmic reticulum protein retention receptor 3)
- KDM6A (lysine demethylase 6A)
- KLK10 (kallikrein related peptidase 10)
- KRT5 (keratin 5)
- LGR4 (leucine rich repeat containing G protein-coupled receptor 4)
- MEAK7 (MTOR associated protein MEAK7)
- MTCL1 (microtubule crosslinking factor 1)
- NCKAP1 (NCK associated protein 1)
- NPR2 (natriuretic peptide receptor 2)
- NPRL3 (NPR3 like, GATOR1 complex subunit)
- NR3C1 (nuclear receptor subfamily 3 group C member 1)
- NSUN5 (NOP2/Sun RNA methyltransferase 5)
- NSUN5P1 (NSUN5 pseudogene 1)
- NTRK2 (neurotrophic receptor tyrosine kinase 2)
- NTS (neurotensin)
- P2RY2 (purinergic receptor P2Y2)
- PKLR (pyruvate kinase L/R)
- PLEKHH3 (pleckstrin homology, MyTH4 and FERM domain containing H3)
- PTPRC (protein tyrosine phosphatase receptor type C)
- RTN3 (reticulon 3)
- SFRP1 (secreted frizzled related protein 1)
- SOX11 (SRY-box transcription factor 11)
- SPAG7 (sperm associated antigen 7)
- TBC1D1 (TBC1 domain family member 1)
- TCF3 (transcription factor 3)
- TEF (TEF transcription factor, PAR bZIP family member)
- TEX41 (testis expressed 41)
- TGM2 (transglutaminase 2)
- TNFRSF25 (TNF receptor superfamily member 25)
- WNT7A (Wnt family member 7A)
- WSB2 (WD repeat and SOCS box containing 2)
- XRCC4 (X-ray repair cross complementing 4)
